Gene set: MGS1201 Murine age2to3mo soleus calpain3 KO C3KO v WT GSE33931
Species: Mus musculus
Database: Enrichr library SysMyo Muscle Gene Sets
Study: GSE33931
Set type: genes differentially expressed in disease samples or models against controls
Resource: http://sys-myo.rhcloud.com/

Up-regulated or higher (31):
Slc24a3, 9030612E09Rik, Ncmap, Sdc4, Alad, Ptp4a2, Pisd-ps1, Blvrb, Coq8a, Ap3m2, Gm1976, Mybpc1, Cap1, Ppl, Mapkbp1, Pla2g4e, Rgs4, H4c9, Dnmt3l, 2900052L18Rik, Tmem87a, Jag1, Tpsab1, Proser1, Unc119,
Wwp1, Toe1, Or51e1, Cldn1, Castor2, Zfp30
